Gene set: GSE110303,GSE110304 1 V 0 ESTRADIOL MOUSE
Species: Mus musculus
Database: Enrichr library RummaGEO DrugPerturbations 2025
Study: GSE110303, GSE110304
Set type: genes differentially expressed after treatment with a drug or compound
Resource: https://rummageo.com/

Up-regulated or higher (33):
Ahsg, Apob, Bcl11a, Camk1g, Cd7, E2f2, Ezh2, Fcho1, Fga, Gpam, Gpat3, Irag2, Kazn, Kcna3, Klhl6, Klk4, Limch1, Lingo3, Lurap1l, Mctp2, Pola1, Pole, Prlr, Rag2, Rd3l,
Scn11a, Septin6, Sit1, Slc20a2, Susd1, Tmprss3, Tnnt2, Vps13a

Down-regulated or lower (55):
Adamts5, Apol6, Cd200, Coch, Col8a1, Cryz, Cyp19a1, Dab2ip, Esr1, Evx1, Fam78b, Fzd10, Fzd8, Gas6, Greb1, Hcn4, Insyn2b, Ippk, Jak1, Kcnmb2, KIAA1549L, Lgi2, Lox, Mef2a, Mmd2,
Myh10, Myo5c, Nfib, Nxph1, Olfm2, Pard3b, Phospho1, Pi15, Pltp, Pou6f1, Prr5l, Prune2, Ptprz1, Rasa3, Ripk4, Shank2, Shox2, Slc22a23, Slc43a2, Spdef, Tgfbr3, Thbs1, Tiparp, Tmem86a, Tprg1,
Trpc6, Tspan11, Vldlr, Whrn, Zfp804a
